Organism: Homo sapiens
Source: Harmonizome dataset DeepCoverMOA Drug Mechanisms of Action
Set type: drug perturbation
Association: gene-small molecule associations by differential expression of gene following small molecule perturbation
Measurement: protein expression by mass spectrometry

High expression (100):
RNF168, ABHD2, CELSR1, PLIN2, FGB, ZNF436, FBXW8, TCIRG1, KLK7, FGF19, GUK1, MT1X, COL11A1, AMMECR1L, RAD54L, NRP1, TMC6, GRAMD4, TRIB3, ERMARD, SRD5A3, CDC42EP2, OAF, EGR1, VAPA,
UPP1, PRR36, PEX7, SELENOW, TIMM10, ATXN7L2, MOSPD3, VGF, MT1F, GK5, MEST, ZNF101, SLC25A39, TOR2A, FAT2, FN1, FLII, ZNF566, EYS, ZNF136, CD58, FSIP2, SREBF1, IFIT3, SPAG17,
HAPSTR1, SLC7A11, SCD, MEX3A, NDUFB8, GOLT1B, GALNT14, CAV1, TNFRSF12A, TEP1, UQCRQ, ARID5B, RITA1, KMT2B, TMEM208, PEX12, NTSR1, RABL2A, PEX2, MACIR, TRIM36, RPS19BP1, SNAI1, IRF7, IFNGR1,
ZNF14, PLD6, TSLIG1, FANCF, SNX25, FAM89A, ZNF165, CUX2, OSGIN1, SLC6A8, KIF26A, CD22, CYBRD1, TMEM192, POFUT4, ABCD1, TUB, COX18, PET100, NDUFB5, ATP6V0A1, ARL5A, FIZ1, COL2A1, CCDC15

Low expression (100):
MCOLN2, PRR3, ZBED8L, CDKN1C, B2M, SLC4A3, ZNF714, ZNF354B, DNAL4, EPHB3, HNF4A, ZDHHC8, METTL22, TFAP2E, VPS37C, MIGA2, TGFBR3, ABTB1, CETN1, PXYLP1, FDFT1, DKK1, ICA1L, TCEA3, ARHGDIB,
ORMDL1, PAH, ENPP5, LTN1, DDTL, SEMA3B, KIAA1958, SASH1, ERVK3-1, PEF1, METTL6, PLGRKT, DNAH14, REX1BD, ARHGEF19, TMEM129, CARD8, NFKBIE, DOCK4, UQCRH, CHN1, UBE2L6, PPP4R4, TREX1, DDAH2,
FADS1, PIH1D1, N4BP3, HMGCR, CNBP, SENP5, AARS1, TOB1, RCBTB1, PITX2, RHOT2, TMUB1, RFLNB, HAPLN3, ANO8, RGS20, PSIP1, COA5, SAMTOR, TSPAN3, AKT1S1, HMGCS1, EXT1, FAM193A, BDNF,
VWA5B2, LMCD1, NGFR, CLIC3, ZC3HAV1L, SARDH, LZTS1, RIBC2, ARL14EPL, IGFN1, DNAH6, KCNK5, HELB, CGNL1, IGFBP6, PTTG1IP, H2BC18, PLEKHG2, SULT1A1, CKM, AP1S2, CRIP2, DTX3L, GGPS1, ADAMTS7

Gene list: STK368746
Link: https://pubchem.ncbi.nlm.nih.gov/compound/645748
